Gene list: Liver RNA M16 Module (Lightcyan) PMID26900923
Species: Mus musculus
Database: Enrichr library HDSigDB Mouse 2021
Study: PMID:26900923
Set type: gene signatures collected for Huntington's disease research
Resource: https://www.hdinhd.org/

Genes (114):
Cdc25c Tpx2 Plk1 Pbk Cdca3 Spag5 Racgap1 Iqgap3 Foxm1 Smc4 Arhgap11a Bub1b Gins2 Top2a Mcm6 Mki67 Aspm Kif15 Cdc6 Mcm2 Kif2c Troap Trip13 Sgo1 Ankle1
Cdc20 Melk Chaf1a Plk4 Pclaf Cdca2 Smc2 Ckap2l Rad51 Cenpi Ube2c Cenpe Incenp Knl1 Stmn1 Mcm5 Ticrr Aurkb Tedc1 Kntc1 Polq Lig1 Uhrf1 Mybl1 Bub1
Eme1 Parpbp Bard1 Neil3 Ncaph Ckap2 Asf1b Oip5 Esco2 Ect2 Prr11 Kif20a Aurka Dtl Cdca5 Map4k1 Trim59 Arhgef39 Espl1 Dlgap5 Pkmyt1 Pif1 Rad51ap1 Cdkn3 Stil
Cip2a Nek2 Ccnb2 Zwilch Mms22l Mad2l1 Ska1 Cdk1 Mcm3 Cdca8 Ccnb1 Kif20b Tacc3 Nsl1 Kifc5b Nusap1 Kif14 Cenpa Kif18b Kif11 Diaph3 Cep55 Ttk Ccna2 Neurl1b
Hmmr Ncapg Nuf2 Ercc6l Clspn Cenpf Fancd2 Ndc80 Prc1 Shcbp1 Anln Fignl1 Rad54l Kif22
